Gene set: CPC005 PC3 24H-BRD-K31342827-10.0
Species: Homo sapiens
Database: Enrichr library LINCS L1000 Chem Pert
Set type: genes differentially expressed after treatment with a drug or compound
Resource: https://clue.io/

Up-regulated or higher (22):
- MRPS2 (mitochondrial ribosomal protein S2)
- ZNF783 (zinc finger protein 783)
- BTF3P11 (basic transcription factor 3 pseudogene 11)
- ZNF787 (zinc finger protein 787)
- NOTCH1 (notch receptor 1)
- ZNF79 (zinc finger protein 79)
- AKAP13 (A-kinase anchoring protein 13)
- IDH2 (isocitrate dehydrogenase (NADP(+)) 2)
- GAR1 (GAR1 ribonucleoprotein)
- AP1S2 (adaptor related protein complex 1 subunit sigma 2)
- LMF2 (lipase maturation factor 2)
- ZNHIT3 (zinc finger HIT-type containing 3)
- SHC1 (SHC adaptor protein 1)
- OGFOD3 (2-oxoglutarate and iron dependent oxygenase domain containing 3)
- PLA2G2E (phospholipase A2 group IIE)
- TFAP2A (transcription factor AP-2 alpha)
- ITGAE (integrin subunit alpha E)
- C6orf62 (chromosome 6 open reading frame 62)
- ZNHIT2 (zinc finger HIT-type containing 2)
- TMEM259 (transmembrane protein 259)
- EPOR (erythropoietin receptor)
- ZNHIT6 (zinc finger HIT-type containing 6)

Down-regulated or lower (32):
MIA2 ABCF2 RRAGA CDKN2D PBX1 COL4A3 CCNC GPR65 CAPZA2 CCND1 LINC00574 CAPG ADRA1A CLU AKT1 ENSA CEP68 TBPL1 ASAP2 AHNAK PTPRJ PMEPA1 AURKA DNAI2 IL21R
HOXA11 BBS4 NPHP4 ABHD2 WASHC3 FLJ42627 CXCR5
